Gene set: PI4KB
Species: Homo sapiens
Database: Harmonizome dataset CM4AI KOLF21J CRISPRi Gene Perturbation Atlas
Description: phosphatidylinositol 4-kinase, catalytic, beta.  (NCBI Entrez Gene Database, 5298)
Set type: gene perturbation
Association: gene-gene perturbation associations by differential expression of gene A following perturbation of gene B
Measurement: gene expression by RNA-seq

Increased expression (277):
OSTN ADORA2A LOC107985101 TRPM6 ADCK5 CHRNB2 SLC8A3 LSMEM2 PANX2 LY96 XKR5 RARB LRRTM2 APLN ASIC1 ADIPOQ CD37 PCDHGA8 APOBEC2 CSF1 CCDC78 PRR15L ABI3 TRIM72 NCCRP1
HHEX CITED1 CCDC175 CHADL OCIAD1 RPS18 SREBF2 PDILT CYP2E1 BTK BTC PAAF1 WEE2 SDR9C7 KLRK1 HMGCLL1 PROKR2 GPR55 NIPSNAP3B PARP3 PLVAP TXLNB SLC6A1 SERPINA10 DGAT2L6
IPCEF1 GPR20 MID2 PLEKHB1 C11orf86 PRMT2IP TCAF2 SERF1B SLC5A11 OTUD6A GCKR PTGER1 LCN15 FAM86B2 SSTR5 SCNN1G DEGS2 HYAL3 UPB1 PCDHGB3 TRPC6 TNFAIP6 LMO1 UCP3 SLC15A5
CSMD3 ASB10 RSPO1 RGPD4 OVGP1 RPS21-DT SLC2A7 RSPH4A LPIN3 NEURL2 PROC FOXC1 TMEM190 HSPA5 ZNF441 MAGIX ATP4A CIROZ FAM131C PKD2L2 POM121L2 H2BK1 MINDY4B ATP5MGL SLC49A3
ODAD4 CFAP119 H2AC13 SHISAL1 SMIM41 FAAP24 MT4 CD300LF MYH2 FMR1NB ARHGAP15 MEX3B ULBP1 MEOX2 CCDC13 TUBA3D SVEP1 SCRG1 ACTL8 TM6SF1 IZUMO4 RS1 DDX43 NCAN TLR7
MIA IL1R1 MPPED1 RGS20 CASP10 S100B CDKN2A EXOC3L4 GJD3 RASAL3 OPCML LECT2 C1QTNF3 ARHGEF33 RHBDL2 ESAM MIEF1 RBCK1 AKNAD1 TREH CBX8 HSD17B2 FAM209B IFITM5 COX7B2
MBTD1 SEC14L6 GRIN3A TBC1D10A PKHD1L1 TSLP DACT3 ACOX2 FNDC1 CTF1 CCL25 SEMG1 ARHGAP20 RHPN1 SOWAHD MR1 C6orf163 THTPA ANKS4B SFRP5 SFRP2 TSPAN16 ASXL3 BHMT KCNA5
ADAM12 CNR1 GDPGP1 MCL1 SYT5 ADRA2C FCER1G RAD9B ORM2 MYLK3 CLEC4A PCDHA13 EGR2 ZSCAN2 MESP2 MESP1 AMH TPPP3 MORN5 GFRAL SDR42E2 IBSP LHX2 UFSP1 ZMYND15
RGPD3 GSTT2 PRDM1 GAD1 NR4A3 MYO9A FGF4 SMCO2 METTL21C GPR78 OR52A1 NFE2 APCDD1 LKAAEAR1 C2orf78 REM2 SP6 KHDC3L MTA2 KCNE2 CPB2 FABP12 CX3CR1 ZNF347 LONRF2
IDUA HYPK PGBD4 GALR3 OVCH1 SPINT4 CBR3 ANKRD31 GPER1 CARD6 NUTM2A MMP3 OR56B1 TRPM1 NOS2 C10orf95 NTSR1 PDE10A TMEM45B CDCP2 TNS2 WNT2B ADAM20 PDCD1 QSOX1
SEC61G INO80C EIF5A LRRC14 DACH2 NRBP1 ASCC1 PRPF38B NMT2 CASK CIRBP OGA FMN2 RAB4A ATG4B TECPR1 KDM4B GPM6B TIGD2 MCAM PSMG3 SLC9A6 PTPRF SH3KBP1 MCRIP2
IFT81 RPL6

Decreased expression (137):
SMCR8, DNAJC6, TSPAN2, CDK2, GFM1, TELO2, DEF6, FAM110C, MICAL1, FERRY3, ACHE, PTPRE, RNPEPL1, SPAG1, SDC4, CALCB, MPZL1, TTBK2, PKDCC, KCNAB2, ZDHHC18, JAG2, PUS7L, BNIPL, MMP26,
GLIS1, COX18, TPM1, DUSP1, ANKRD17, MOAP1, MYOM1, VPS11, SOX10, ZNF668, FIGNL1, TM6SF2, GABRB2, ZNF443, ASB2, ZSCAN31, TFF3, GTF2I, SLC2A1, NUP58, MAIP1, RADX, WASHC4, H4C5, APP-DT,
CYP39A1, BHLHE41, SLFN12, TRIT1, ZSWIM3, MRPL3, POLR2C, ZNF570, SLC45A3, ZNF512B, ITPR3, TEX2, NOXA1, CRIPTO3, SCAI, TNFRSF21, GRIN1, SMAD5, FRRS1L, NCAPG2, YAF2, LY75, THNSL1, KLK14, BCL6B,
KCNT2, SLC14A2, NPFFR2, HCLS1, IL20RB, TLL2, TMEM135, PRSS3, TCTN2, HEATR5B, ACVR2A, NEURL1, ZNF112, TMEM255B, C5orf34, CLINT1, SPARC, EFCAB13, KIF9, DCX, ALDH4A1, PDGFB, C3orf49, ABCB4, IFI16,
ITGB4, ZGLP1, EPHA6, CPXM2, TARBP1, MSH4, SLC25A26, DRC4, KSR2, SSBP4, HPN, ZNF200, SGO2, TRIM36, IFT46, INTS5, PELP1, ZNF14, NECTIN3, ZNF860, VEZF1, LAT2, KRR1, HTRA2, UAP1L1,
GPR3, ABCA1, SIPA1L2, RAPGEF5, UBN2, KCNH7, REEP3, STT3B, ZNF114, MRAS, CRISPLD2, ZNF93
